Organism: Homo sapiens
Source: CM4AI KOLF21J CRISPRi Gene Perturbation Atlas, Harmonizome

Up-regulated genes (289):
ABCA13 ABCA4 ABCB7 ABHD17B ACAN ADAM8 ADGRL2 ADH1A AFG1L AIPL1 ALKBH7 ALPK1 ANGPTL4 ANP32B ANXA10 ANXA2 AOC1 ARHGAP28 ARMC8 ARNT2 ASCL2 ASIC2 ATF7IP ATOH8 ATP8B1
ATP8B4 AZIN2 B3GALT5 B4GALT1 BLOC1S4 BMX BTC BTN1A1 BTN3A2 C11orf87 C17orf100 C17orf78 C1QL3 C20orf144 C5AR2 C9orf40 CALHM5 CALR3 CBFB CCDC184 CCDC32 CCDC73 CCPG1 CD163L1 CD1D
CD200R1L CD99 CENPA CEP41 CEP76 CFAP144 CFP CHADL CHTF8 CKS2 CLEC6A CLK3 CLPX CMPK1 CMPK2 CMTM2 COG5 COL8A2 CPB2 CRYBA1 CTDSPL DCAKD DEFB108B DEFB134 DEGS2
DENND5B DNASE2B DSEL DSG1 DUSP26 ECHDC2 EFCC1 EGFL6 EPCIP EPHA5 EPOP ERVFRD-1 EVI2A F5 FABP3 FADS1 FADS2 FAM162B FAM167A FAM50B FETUB FGF18 FGF21 FLRT3 FREY1
FZD1 G3BP2 GAD1 GAR1 GFY GIMAP4 GJA5 GPR35 H2AC13 HAS1 HBZ HCRT HLA-DQA1 HMX1 HRCT1 HSD11B1 HSD17B13 HSD3B2 HSF4 HTR2C HYPK IFIH1 IFIT1B IGFBP6 IGFL3
IGIP IL6 IRF4 ITIH6 KCNJ3 KCNN3 KEL KIF19 KIF1B KLHL35 KLK14 LAMP5 LDLRAD2 LGALS14 LMO1 LOC124900192 LOC124905976 LRRC10B LRRC38 LRRC46 LRRN4 LRTM1 LY6K MAEA MAGEH1
MAP1LC3C MAP4K5 MAPK8IP2 MARVELD2 MDFIC2 MEIOSIN MLH3 MMP19 MOB2 MPIG6B MRO MSANTD1 MSC MSX1 MUC1 MUC4 MYH15 MYMK NDUFA1 NEU3 NNMT NOSTRIN NPHS2 NPIPA5 NPIPA8
NPIPA9 NR1I3 NREP NTRK2 NUTM2G ODF2 OLIG1 OR11H4 OR13A1 OR2A12 OR2T8 OR56B4 OVCH1 OXSM OXT PANK4 PARP11 PARP15 PAX6 PDCL2 PFKFB1 PHAF1 PHF20 PHYHIP PIGX
PIWIL3 PLOD3 PPIF PPIP5K1 PPP1R9B PRC1 PRDM7 PRPF38B PRRT1 PRRT4 PRSS41 PSKH2 PUS1 PVRIG QKI RAB7B RHCG RHOXF2 RNASE11 RPH3A RPL3L RUMY3 S100Z SDS SGCG
SH2D1B SHISA2 SHISA7 SIGLEC15 SIGLEC7 SLC25A2 SLC36A2 SLC46A3 SLCO2B1 SMARCE1 SMIM5 SNRPD2 SOS2 SOX15 SOX7 SP2 SPATA31H1 SPEF1 SPMIP7 SPX SSMEM1 STAC3 STMN4 SUGT1 SV2A
SYT16 TAF1L TIGD1 TIRAP TMC8 TMEM190 TMEM236 TMEM98 TMIGD3 TMPRSS5 TOPAZ1 TRIP13 TRMO TRPV5 TSC22D1 TSKS TSSK1B TTC39B TUBA4B UBE2U UPB1 UPK3B VAMP2 VNN2 VSTM1
WARS2 WFDC6 WNT2 WNT4 WNT5A XRCC5 ZAR1 ZBED6 ZNF365 ZNF503 ZNF518A ZNF699 ZNF830 ZNF853

Silenced gene: ARHGEF7
